# LJP005 MDAMB231 3H-PF-431396-10

Organism: Homo sapiens
Source: Enrichr library LINCS L1000 Chem Pert
Set type: genes differentially expressed after treatment with a drug or compound
Resource: https://clue.io/

Up-regulated or higher (62):
- AEBP1 (AE binding protein 1)
- ALCAM (activated leukocyte cell adhesion molecule)
- ALDH5A1 (aldehyde dehydrogenase 5 family member A1)
- AMDHD2 (amidohydrolase domain containing 2)
- ANO1 (anoctamin 1)
- ATMIN (ATM interactor)
- ATP2A3 (ATPase sarcoplasmic/endoplasmic reticulum Ca2+ transporting 3)
- BLNK (B cell linker)
- C1orf115 (chromosome 1 open reading frame 115)
- C1orf54 (chromosome 1 open reading frame 54)
- CAMK2N1 (calcium/calmodulin dependent protein kinase II inhibitor 1)
- CCNA1 (cyclin A1)
- CD200 (CD200 molecule)
- CETN2 (centrin 2)
- CHRDL1 (chordin like 1)
- COBL (cordon-bleu WH2 repeat protein)
- CXCL5 (C-X-C motif chemokine ligand 5)
- DCHS1 (dachsous cadherin-related 1)
- DDX17 (DEAD-box helicase 17)
- DSE (dermatan sulfate epimerase)
- EGR1 (early growth response 1)
- EIF5A (eukaryotic translation initiation factor 5A)
- EPCAM (epithelial cell adhesion molecule)
- FBLN5 (fibulin 5)
- GAS6 (growth arrest specific 6)
- GNB5 (G protein subunit beta 5)
- GPM6A (glycoprotein M6A)
- HLA-DMB (major histocompatibility complex, class II, DM beta)
- HLA-DQA1 (major histocompatibility complex, class II, DQ alpha 1)
- HPGD (15-hydroxyprostaglandin dehydrogenase)
- HSBP1 (heat shock factor binding protein 1)
- IFI6 (interferon alpha inducible protein 6)
- IGFBP2 (insulin like growth factor binding protein 2)
- IGHM (immunoglobulin heavy constant mu)
- ITM2C (integral membrane protein 2C)
- LIMA1 (LIM domain and actin binding 1)
- MAGEA3 (MAGE family member A3)
- MAGEA6 (MAGE family member A6)
- MAP7 (microtubule associated protein 7)
- MTUS1 (microtubule associated scaffold protein 1)
- MXRA7 (matrix remodeling associated 7)
- NME4 (NME/NM23 nucleoside diphosphate kinase 4)
- NRCAM (neuronal cell adhesion molecule)
- PGAP6 (post-GPI attachment to proteins 6)
- PNKP (polynucleotide kinase 3'-phosphatase)
- PON2 (paraoxonase 2)
- PRKACB (protein kinase cAMP-activated catalytic subunit beta)
- PSENEN (presenilin enhancer, gamma-secretase subunit)
- PSPH (phosphoserine phosphatase)
- RUBCNL (rubicon like autophagy enhancer)
- S100P (S100 calcium binding protein P)
- SEL1L3 (SEL1L family member 3)
- SELENOW (selenoprotein W)
- SERPINE2 (serpin family E member 2)
- SLC26A2 (solute carrier family 26 member 2)
- STAB1 (stabilin 1)
- SULT1C2 (sulfotransferase family 1C member 2)
- TGFB1I1 (transforming growth factor beta 1 induced transcript 1)
- TSPAN13 (tetraspanin 13)
- TWF1 (twinfilin actin binding protein 1)
- WDTC1 (WD and tetratricopeptide repeats 1)
- ZNF91 (zinc finger protein 91)

Down-regulated or lower (141):
PER2, CCNL1, VEGFA, UTP3, TIPARP, FOXJ3, ZC3H12A, YTHDF1, FOXC1, RPP38, CDK5R1, NXT1, SMAD3, MYC, MIR22HG, ID1, ADRB2, SMAD7, FASTKD5, IRS2, NFIL3, KRT6B, NUP62, MYBL1, DYRK1A,
DUSP6, CXCR4, BTG1, SNIP1, HNRNPA1, JADE2, IGFBP6, KLF10, JAG1, LDLR, CHSY1, CCNF, DNAJB1, ISG20L2, DDX3Y, DUSP5, FOSL2, YRDC, MCL1, CDC42EP4, RPL37A, CXCL14, PHLDA1, WEE1, MED17,
DDIT4, NR4A2, JUN, SERPINB2, ZFAND5, SIK1, TBP, AHNAK, SOX9, ARL4C, GSPT2, DDX28, CDCA4, HES1, ADM, SNRK, SLC5A3, RAP2B, SLC16A3, PLK2, FBXO5, KRT13, ACBD3, KRT15, CEBPB,
SCAF8, GTF2B, EIF5, SLC19A2, GEM, CITED2, KLF6, DUSP10, EIF4A1, CRABP1, IER2, BMP4, IER3, ETS2, NR4A3, ADORA2B, ADO, DYRK2, JUNB, PLAGL2, RBM15, SGK1, AURKA, CELF2, MAFB,
POLR1C, NFKBIA, RIN2, DUSP4, GADD45B, ZFP36L2, BHLHE40, RNF139, FN1, KBTBD2, TM4SF1, SLC38A2, EPHA2, SPRR3, ZCCHC2, MAT2A, TENT5A, SLC20A1, RRS1, PHLDA2, CDC25A, SPP1, PLK1, NET1, FOXO3,
ARID4B, FOSL1, IER5, AHR, TOB2, NGDN, CXCL8, FZD7, KLHL21, SUV39H1, SNAI2, RIOX1, PPP1R15A, MAFF, RBM12, CDKN1B
